# MED19 KD human GSE43881 sample 2874

Organism: Homo sapiens
Source: Enrichr library Gene Perturbations from GEO
Set type: genes differentially expressed after knockdown, knockout, mutation or overexpression of the named gene
Resource: http://www.ncbi.nlm.nih.gov/geo/

Up-regulated or higher (277):
PSMC6, SNX6, RPS25, MT-CO2, PROS1, FAU, FIS1, VPS28, MFSD1, MOAP1, COX6B1, C12orf75, DDX5, RPL10A, OST4, MIF, NDUFA11, BNIP3, UBB, RPL5, SMCO4, SQOR, DIABLO, MICU2, TP53INP1,
CREG1, UQCRH, SCP2, TM7SF2, UQCRC2, NDUFB1, COX6A1, EPB41L4A-AS1, FOLH1B, H3C10, PDHX, H3-3B, MT-ND4, H2AC19, DAD1, ATP5MK, TMEM179B, GAGE12C, DBI, NDUFB6, TMEM59, ATOX1, ALDOA, LDOC1, ATP6V0E1,
MRPS24, RPS24, COX4I1, SEPHS2, MANSC1, PSMA6, ARF4, CAPNS1, DPM1, RPL7, CPE, PTTG1IP, GAGE12E, EIF3L, FXYD3, RPL8, SUCLG2, HIGD1A, SMIM26, GMFB, RPLP1, H3P6, TCEAL4, B2M, UBE2E3,
NDUFAB1, COX6C, RPL28, MT-ND3, EMC6, MDH2, SAT1, GAGE12I, PRMT6, RNASEK, CLPP, TOP2B, NIPSNAP3A, LRRC42, GAGE3, RAB4A, PGAM1, TUBA1A, SACM1L, RPS26, UBA2, ECI1, RPL30, TSNAX, MRFAP1,
MYL6, FTH1P5, RBX1, AP1S1, NDUFB4, RPL15, ISCA2, NACA, PHYH, ALDH9A1, SERF1A, NDUFS5, MAOA, GET1, GABARAP, NUDT19, SERINC1, TOMM7, ARLN, RPS11, ELOC, SORD, PSME1, SRP14, SUB1,
UBL5, DSP, BRK1, MCCC1, DCPH1, RPL13, PSMB1, OAZ1, GAGE8, EAPP, ATRAID, ATP5MJ, C18orf32, PRDX2, RPS14P3, UQCRB, RPL39, RRAGA, HADHB, MAGEA3, ATP5PF, ARL6IP1, RPL13AP6, RAB13, RPL32,
TMEM183BP, RCN2, COX5B, SLC25A3, GPR160, MATN2, DYNLT1, TM9SF3, GPX1, MME, H1-2, RPL36A, ATP5MC3, RPS4Y1, EEF1B2, ISCU, TOB1, TSTD1, RPL21, H2BC6, UQCR11, HIF1A, PSMB4, HSBP1, GOT2,
RHOC, NDUFB11, HMGN3, ERH, ZNF217, RPL24, RPL27A, MT-ATP6, COXFA4, TMEM45B, NDUFB3, VBP1, EIF4A2, BORCS7, CAPZA1, LOC100506948, C12orf57, ATP5F1E, RPL18AP3, SERPINI1, GPR137B, NDUFA5, PLS3, ARPC3, LAPTM4A,
UBA52, HMGCS2, ACTG1, HDHD2, RPS13, CALM2, NDUFB5, CD63, RPL12, SCAND1, RPL6, SOD1, ALAS1, RAB25, IMPA1, PMPCA, TAX1BP3, TMSB10, POLR2L, CCDC28A, RPS5, ATP6V0B, RNF139, PEBP1, CHCHD10,
TMBIM1, TXNDC17, CYB5R3, MKNK2, MAFB, RPL22L1, PPP1CC, CLGN, TMSB4X, CHMP5, RPL11, LAMTOR5, RPS14, SLC25A6, COX7C, RPS27L, SLC30A4, IRF2BPL, ATP6AP1, WASHC3, CIAO2B, RPL19, TSPYL1, RPL27, JPT1,
BEX3, RPS3A, GNG10, KRT10, FAM53C, EIF3M, SSR4, CIAO2A, SKP1, TUBA4A, ANXA5, CHCHD2, EEF1A1, ST13, MT-CO1, LYPLAL1, MYL12B, NDUFA13, CDH1, SLIRP, RPS3, SELENOM, SNRPE, TSPAN13, GABARAPL2,
TTC19, ZFAND6

Down-regulated or lower (323):
ACP3, MRPL24, RPS6, RPS17, PRKACB, CKB, OR51E2, RACGAP1, POLE3, MT-CO3, EEF2, EBPL, DDX39A, RAD21, MANEA, SRSF1, RPL3, AMZ2, GOLGA6L5P, RPS2, DYNLL1, RPF2, EXOSC8, HSP90B1, AHSA1,
SMC4, EIF5, HSPA5, GMNN, AGPAT5, RPLP0, HMGN2, MAGEA12, DHCR24, TMEM123, SPCS2P4, DDX21, STEAP1, EEF1A1P9, DNAJA3, RPL17, SEC13, ANLN, GULP1, RPLP0P6, PTTG1, NETO2, AZIN1, HNRNPR, HNRNPA1,
TYMS, STRA13, TARS1, PSMA2, GTF3A, PITPNB, VDAC2, TUBB, HPRT1, TMED2, BZW1, MTDH, PAICS, MRPL17, EPRS1, RPL4, DDC, RPS21, DARS1, UGDH, GFPT1, COPS3, WNT5A, RPL41, PHB2,
EIF1B, HNRNPC, SUMO2, FTH1, MTHFD1, EPS8, SELENOK, TRIP13, MSMO1, IMP4, HMGB2, NOP58, VOPP1, ATAD2, TMED7, PRR11, MORF4L1, ATF4, USP1, UGT2B28, HMGB1, HMGN1, NBPF14, FAIM, SPDL1,
ARPC1A, RPA3, ENO1, PSAT1, ZNF367, STEAP2, TOPBP1, NAE1, MESD, NDC1, SSR1, STT3A, TMA7, TUBA1C, GALNT3, HSD17B4, TOP1, EID1, PSMA4, PABPC3, SETP4, SMN2, ARCN1, DCAF6, TMEM38B,
ADAMTS1, SLC35A5, EIF4H, HOOK1, TMEM258, PSMD10, NUCKS1, MAD2L1, CKS1B, ILF3-DT, SRSF6, RPS15, SEC61B, UAP1, RAN, NPM1, NME1-NME2, SNRPG, MRPL20, SNRPF, FKBP11, NOP56, TERF2IP, FEN1, RPN2,
LUZP6, FIGNL1, SELENOF, RCN1, ORC6, MANF, TXNDC5, KHDC4, TCERG1, CCT6A, NUCLEOLIN, TMEM9B, GTF2H3, HNRNPDL, UGT2B15, NRAS, UBE2T, NUCB2, PDIA6, TOMM70, ILF2, HLTF, EIF2S2, DNMT1, MCM2,
MCM7, ABCE1, CLTC, NME1, PTGES3, FOLH1, TOP2A, TRIAP1, HSP90AB1, LMNB1, RPS15A, ANP32B, UBE2V1, SPCS1, RRM2, PPIL1, PPIA, ODC1, CNBP, MT2A, PSMB5, NBPF15, PRKD1, SHCBP1, MIR1244-3,
HERPUD1, PCLAF, CDK1, TFRC, MORF4, HOXC6, FBL, CDCA3, TUBA1B, MED19, IGFBP3, BUB1B, MAL2, UBC, EIF3D, HNRNPA3, PABPC1, EIF4A1, KIF5B, HNRNPH3, H4C3, PRDX1, MRPL3, RPL37A, RPS18,
SACK1D, CSE1L, CCNB1, ARL6IP5, UBE2S, RHOA, RPL38, RPS16, RMI1, HSP90AA1, ACTB, DENND6A, TMEM147, MAPK1IP1L, TUBB4B, NT5C3A, CLDN12, GNL2, MLEC, PTMAP5, HSPD1, PBK, PSMA7, MALAT1, ZWINT,
BZW2, DHFR, SLC25A5, HACD3, CDC7, MRPS35, IARS1, HSPA8, LYPLA1, DKC1, DEK, ZWILCH, DLGAP5, UQCRQ, EEF1G, AIDA, NBPF10, BUB3, LSM2, ERP29, PTMA, INSIG1, HMMR, CCDC59, CMBL,
CEP55, CDK2AP1, GCLC, C1QBP, NUSAP1, MYO6, GARS1, RRM1, HMGN2P46, NUF2, ZC3H15, MT-ND2, OPRK1, UGT2B17, GAPDH, SRP54, LTN1, DHX15, SERINC5, KPNB1, RFC4, KPNA2, GDI2, RPS28, CCT3,
MCM6, ALYREF, ECH1, SET, H2AZ1, HNRNPAB, HSPH1, UBE2C, YBX1, GINS1, XPOT, JTB, SVIP, SNHG1, DNAJB11, ITGAV, SRP72, RPL23A, NAA50, SUMO4, HNRNPK, HNRNPA2B1, SEC11A

Study: GSE43881
